Organism: Homo sapiens
Source: Enrichr library L1000 Kinase and GPCR Perturbations
Set type: genes differentially expressed after knockdown, knockout, mutation or overexpression of the named gene
Resource: https://clue.io/

Up-regulated or higher (300):
OPN1SW, PAQR4, TRAF1, HTR4, GCKR, LPL, COMT, H4C7, SLC17A5, SUGP1, RGS12, CHM, SLC39A9, MAST2, CLEC3B, CD1C, TUB, PEX16, NBR2, DUS4L, EMG1, LATS1, KATNA1, RFX1, PRSS50,
TOX4, SPAG11A, FLJ20712, DCLK2, KLHL22, SCAMP4, RASAL1, KCND2, MIP, IL3, PLA2G5, CD99, PRDM13, MCPH1, SNW1, ABCD1, CCDC33, SMNDC1, GRN, COQ8B, CDH8, ADAM18, PRKAB2, IL23A, ZNF222,
PLAAT2, DHX8, INSIG1, TAB1, DAB1, ZNF175, DUSP2, PIN4, MRM3, MFSD11, GPR176, C1orf35, SPATA7, SCRN3, OR7A10, RNF24, GABRR1, PCDHB1, PAFAH2, LOC100294145, CACNA1D, IFNW1, RREB1, RNFT1, KIAA0894,
NPAS2, FBLN2, SGSM3, TMEM106C, LPIN1, MAGEC3, YIPF4, B3GALT4, PRR15L, NACAD, HEXA, LRRC3, NR4A1, ZNRF4, XCR1, PAWR, HADHB, ZNF701, VAC14, MEGF6, B3GNT3, MAPK4, ZNF623, SH2D3C, FGF16,
ZKSCAN8, GPR50, ESR2, SSX5, PHTF2, MTHFSD, KCNMB3, KCNA1, HR44, NOTCH1, MAFG, ZNF343, KANSL3, LOC729164, ISG20L2, SCN3B, COL11A2, MFAP3L, STON1, RINT1, OSBPL7, VPS45, AGRP, DBT, MAU2,
BMAL1, MLN, PIK3R2, GPR173, LAMTOR2, ZNF205-AS1, MSRA, TNFSF10, DOCK9, PRICKLE3, TLE2, TAS2R3, OR2C1, SNRNP35, KCNB2, ZFTRAF1, LINC00588, ZNF79, OPTN, VAMP7, SLC9A2, DSTYK, YPEL1, STK38, TRIM2,
MCF2, ZBTB6, LYZL6, QRSL1, FOXE3, BMP3, ZMYND8, ZNF573, SMAD9, C8orf44, EDAR, CATSPERG, PAX3, FGGY, ULK4, ELP6, DCAF7, EIF3L, UGGT2, RSRC2, PHLDA3, DCHS1, OR2F1, CHRM2, TNFSF15,
TCP11, LLPH, CDKN2A-AS1, SLC49A3, SIAH1, TNFSF18, COL19A1, GRIA1, TMEM143, ALPK3, SPATA6L, PJA1, PTPRC, MGAT3, TTLL3, MRM1, TBX10, ZBED8, TREM1, UBE2B, HMGN5, RECQL5, SPAG9, ZFPL1, HYOU1,
PPP1R37, ETV7, HDHD5, CCR4, SEPTIN11, GRK4, CRYBA2, FBXW12, POU3F2, RPL10, ZNF665, MYO1F, ADCY2, EMX1, ZNF112, HCG9, MYCT1, ZC3H7B, IFNA10, JHY, HTR7, NRIP2, SLC27A3, POLR1B, PAX4,
TECPR2, FAM110B, MMP11, MAFK, ZNF200, PTPRB, G6PC2, RAPGEF4, SIVA1, ZFHX2, ACTL6B, KCNV1, TBC1D31, IL1RAPL2, CENPU, HINFP, OR2B6, RNF19B, ARSA, FDPS, SLC14A2, HAUS2, PCDHGA8, PTGER1, ARRB2,
SHANK1, ALPK1, HBE1, SLC22A8, GBX1, TLN2, RRP12, CLUHP3, HSPA6, RORB, MMACHC, HNF4G, KXD1, ST7L, KCNB1, VAMP3, LOC100131532, ADGRG3, MICALL2, RBM8A, MED9, SAMSN1, WRNIP1, PPP6R2, SYN3,
VAV2, STAP2, PDE4C, ZNF611, OVOL1, MTNR1A, RABEP2, SLC12A4, GTF2H3, INTS3, NOS3, NDST2, UBQLN4, H2BC11, NUDT13, UFSP2, LRRC1, SMR3B, GHRHR, DDO, PRAMEF10, MAPKAPK2, GPR75, BCAP29, LOC100130741

Down-regulated or lower (299):
SLC38A10, LRP8, EMC7, ASIC3, PITRM1, DNAJA3, POU6F1, CSK, TUBB6, HERC3, PFDN1, PLOD1, RNF111, SGCG, CAMKK2, ALDH3A2, S100PBP, RAB22A, TMEM183A, TXNRD1, PCNA, PLA2G3, DPY19L1, NECTIN1, MRPS30,
FASTKD2, RPE65, BMP1, ZDHHC14, SLC35A3, MAP2K3, BRAF, KCNQ3, POMT1, SPTBN1, ATP11A, KHK, KBTBD4, PEX6, TPI1, NOL10, RGSL1, TFPI2, FTCD, LARGE1, RORA, LSM14A, CRYGB, KLHL20, NEIL3,
GTF2F1, TEC, HTR6, SPHK2, ANAPC1, SH2D4A, RTN4, RBPMS, PPRC1, HECW1, ANKRD34C, PWP1, AAK1, RUNX2, ZFP64, GALNT2, TNS2, GABRA6, CPNE6, RPL17, DCAF8, ANXA2, SUPT5H, HJURP, MAGED2,
DDX23, PPARD, PIGO, SERP1, UBE2D3, DMAC2, ATXN7L1, FASLG, LINC03124, NFS1, SLC20A2, GNAS, AVL9, ANKS1A, MRE11, TSFM, SPAG5, MBIP, PPP1CA, GEMIN4, MPZL1, SVEP1, ODC1, RNF40, RPL5,
TNFRSF11B, KCNJ12, MAP2K1, POLR2A, RPL37, SEC61A2, F2RL1, SPTBN4, DNAJC1, FAIM2, DOCK10, PPM1G, GABRR2, QRICH1, ANXA2P1, ELP3, FZD8, NFKB1, BLTP2, CNTN2, CUBN, KLKB1, WAC, IL16, SNAPC2,
CPS1, PRKAG1, AFF3, NXN, SLC9A7, PARD3, RPL14, DNM3, SUZ12, TMA16, CAP1, AVEN, PEPD, DBF4, RECK, GMEB1, AP1G1, FHIT, TM2D1, DDX17, CCT5, MKRN2, ALG8, ROR1, SDHB,
GRHPR, ABI2, POLR1E, TTC28, CFAP74, KIAA0513, RBPJ, RPL12, DPH5, RPS6KA3, TGFA, FKBP10, BCL2, CDK13, LAGE3, WASF2, TM9SF1, LGALS13, EXOC6B, C12orf43, EZH2, TMEM212, ABTB2, IL11, PSMD2,
SNX17, PDHB, GTF2A2, PTCH2, NAT8, ZNF408, UQCRC1, CLSTN1, SH2D1A, STX17, PIMREG, TRDMT1, NR3C1, PEF1, LMO7, TMEM43, CASKIN2, OGDHL, AHCTF1, CSTF1, MUL1, MTTP, HNRNPM, NRG1, PDS5A,
ECE2, C8A, METTL8, ZNF862, CUTC, PHACTR1, CACNG5, SAE1, CNTN6, WDR82, CCDC186, ST6GALNAC4, CD63, PRPF18, CIZ1, VCP, RPS4X, MAGEL2, TLCD3A, WDR4, KLK12, KIF13B, CRYGD, SECISBP2L, OR1A1,
SCGB1D1, DHFR, SCAMP1, NOX5, ZWINT, BMERB1, NPPB, EXOSC7, SLC38A12, AKR1A1, CDKN2AIP, GRK2, TUBBP5, COX4I1, ADAMTS8, ZNF528, TWF1, ADRM1, ITGB3, CUEDC1, C13ORF41, PSG9, PKNOX1, TAF1D, RSU1,
RPN1, KMT2D, FKRP, RPS14, MAP3K9, CDC42EP4, HYAL2, ACTR1B, STARD3, WNT16, RIF1, SMARCC1, CCDC198, LCE2B, FGFR4, COX16, LILRA1, HDGF, SARS1, EMC6, LIME1, ARMH3, PLSCR3, MAP2K2, SH3TC2,
VPS4A, NRF1, HSPBAP1, DRICH1, ATP5MC1, POLQ, FMO1, SLITRK2, VIM, BRD3OS, SRBD1, RXYLT1, NABP2, KHDRBS1, SPTLC3, STMN1, OR1G1, SYNGR3, ZNF771, TXN2, CEP170B, NPAT, MIA2, PCBP4

Gene list: DAPK3 knockdown 96h HA1E
